Organism: Rattus norvegicus
Source: Enrichr library DrugMatrix
Set type: genes differentially expressed in rat or human cells and tissues after a compound
Resource: https://ntp.niehs.nih.gov/drugmatrix/

Up-regulated or higher (311):
Abhd14b, Acaa1b, Acaa2, Acadm, Acly, Acox2, Acsl4, Acsm2, Acss2, Adh1c, Adi1, Adprs, Adtrp, Auh, Ahcy, Akr1a1, Akr1c14, Akr7a3, Alb, Aldh3a2, Ang, Aox1, Apcs, Apoa2, Apoc1,
Arf5, Arhgef19, Atp5f1a, Atp5f1c, Atp5f1d, Atp5mc1, Atp5mc3, Atp6v0b, Azgp1, Baat, Bag3, Bcap31, Bckdhb, Bkgd, Bri3, Btf3, C18h18orf32, C1h19orf12, C1qbp, C1qc, C2, Ca3, Cavin3, Ccl6, Ccs,
Cd74, Cdh1, Cdh17, CES5, Chpt1, Cib2, Cideb, Cisd1, Clpx, Comt, Copa, Cops9, Copz1, Cox18, Cpn1, Cpq, Crat, Crb3, Cstb, Ctdsp1, Cuta, Cxxc5, Cyb5a, Cyp1a2, Cyp2c11,
Cyp3a18, Cyp7a1, Ddc, Decr1, Dgat2, Dnaja2, Dohh, Dus1l, Dynll2, Ebp, Echdc2, Eef2, Ehhadh, Eif4ebp1, Eif5, Enpp3, Ephx2, Esd, Etf1, Etfb, Fads1, Fads2, Fasn, Fbxo7, Fbxo9,
Fbxw5, Fdft1, Fgf2, Ftcd, Fth1, G0s2, Gamt, Gars1, Gbe1, Gc, Gclc, Glod5, Glul, Glyatl2, Gpm6a, Gspt1, Gsta2, Gtf2h5, Hadh, Hadhb, Hmgcs1, Hmgn1, Hsd17b12, Hsd17b6, Hsd3b7,
Hspa4, Hspe1, Id2, Immt, Insig2, Irf1, Itih3, Itih4, Itpa, Khk, Pnp, Kmo, Lamtor1, Larp4b, Ldha, Ldhal1, Lgals8, LOC120101643, LOC120102456, Ltbp4, Mal2, Mapk8ip1, Me1, Mgat4b, Mrfap1,
Mrpl15, Mrpl30, Mrpl41, Mrps11, Mrps14, Mrps18b, Mrps33, Mrps35, Mrps7, Msmo1, Mtarc1, Mtarc2, Mtch2, Napa, Naxd, Ncln, Ndufa3, Ndufa5, Ndufaf8, Ndufb11, Ndufb8, Ndufs7, Ninj1, Nipsnap3a, Nlgn2,
Nop9, Npc2, Nr1h3, Nsdhl, Nubp1, Nupr1, Oaf, Orm1, Osgin1, Pabir1, Pacsin3, Pah, Parp16, Pbld1, Pcbp1, Pdia3, Pecr, Perp, Pex13, Pfdn1, Pgam1, Pgrmc2, Phb2, Plbd2, Popdc2,
Ppa1, Ppcs, Ppp1r3c, Prph, Psma1, Psmb9, Psmd3, Psmd4, Pttg1ip, Puf60, Pxmp2, Rab4a, Rab5if, Rad23b, Rarres2, Rbbp7, Rbm8a, Rbp1, Rcbtb2, Rcl1, Rdh10, Reep6, Rexo2, RGD1561181, RGD1565157,
Rmnd5a, Rnase4, Rnasek, Rpl10, Rpl6, Rpp14, Rps11, Rps15, Rps17, Rps19, RT1-Da, Rtl8a, Samm50, Sc5d, Sccpdh, Sdhb, Sec11a, Selenof, Selenop, Sephs2, Serp1, Serpind1, Slc25a10, Slc25a3, Slc27a2,
Slc37a4, Slc66a2, Slc6a13, Smap2, Smim14, Snrpb, Snw1, Snx3, Srrm2, Ssna1, Ssr1, Ssr2, St3gal6, Stard10, Stard7, Stbd1, Stmp1, Suclg1, Swi5, Tacr1, Taldo1, Tgm2, Timm10, Timm23, Timm8a1,
Tmed2, Tmem134, Tmem135, Tmem147, Tmem150a, Tmem176a, Tmem205, Tmem254, Tmem97, Tnfrsf1a, Tomm22, Tprg1l, Tpt1, Tram1, Trim28, Tsc22d1, Tsku, Tst, Tubb4b, Txn1, Ubl3, Ubqln1, Ubxn6, Ugdh, UGT1A6,
Upb1, Urah, Uso1, Usp5, Vkorc1, Vtn, Wbp2, Wdr83os, Yars1, Zfp598, Zfyve21

Down-regulated or lower (289):
A2m, Aadac, Abca8a, Abcb11, Abcb6, Acadl, Acat1, Acsl1, Adh4, Ak3, Akr1d1, Alcam, Ammecr1l, Anp32a, Apoa1, Apoa5, Apoe, As3mt, Asgr1, Asgr2, Asic3, Tat, Atp2b1, Atp5mf, Atp5pb,
Atp5po, Atp6ap2, Atp6v0e2, Avpr1a, Babam2, Btg2, C3, C4bpb, C5h1orf210, C9, Ca5a, Capn15, Cbs, Cd1d1, Cd302, Cd63, Cdc42, Cdo1, Cept1, Ces1c, Cfi, Chka, Clu, Col18a1, Cops4,
Cox10, Cox7b, Cp, Cpb2, Cpne3, Creg1, Crem, Crym, Csde1, Cth, Ctsc, Ctsl, Cyp2a2, Cyp2c22, Cyp2e1, Cyp3a23-3a1, Cyp4f6, Dars1, Dctpp1, Depp1, Dhtkd1, Dio1, Dmgdh, Dnajc15, Uox,
Dpyd, Dpys, Dram2, Dusp2, Echs1, Egfr, Enpp2, Ergic1, Erp29, Ethe1, F10, Fabp1, Fabp7, Fahd2a, Fam111a, Fbl, Fetub, Fgb, Flna, Fmo1, Fmo3, Fmo5, Fos, Fzd5, G6pc1,
Gck, Gda, Ghdc, Gnmt, Golga7, Gsap, Gstp1, Gstt3, Gucy1b2, H1f0, Hacd2, Hao2, Havcr1, Helz2, Herpud1, Hnrnpk, Hoga1, Hp, Hrg, Hspa5, Hspa8, Ibsp, Icam1, Irf2bpl, Ivns1abp,
Jtb, Katnbl1, Kcna2, Klf6, Klf9, Klkb1, Kmt2b, Kynu, Lage3, Lamp1, Lamp2, Lcat, Lman1, LOC498277, LOC685548, Lrpprc, Lyve1, Maob, Map2k5, Mapk6, Marchf6, Mat1a, Mbl1, Med1, Mgmt,
Mif, Mpc1, Mpdu1, Mrps5, Myd88, Myh9, Ndufb5, Nedd4, Nedd8, Net1, Nfe2l2, Nfib, Nit1, Nme2, Npm1, Nqo1, Nr0b2, Nrep, Nt5e, Orc4, Osbpl9, Otc, P4hb, Pck1, Pdia4,
Pdia5, Pdk4, Pemt, Pfkfb1, Pgap6, Pgk1, Pgrmc1, Pi4ka, Pigr, Pitpna, Plau, Plg, Plk2, Plpp3, Pmpca, Pnrc1, Pon1, Prdx1, Prdx4, Prkra, Prodh2, Psma4, Psma5, Psmb3, Psmc2,
Psmd2, Pts, Pyroxd2, Rab29, Rack1, Rbis, Rbm39, Reln, Retsat, Rfx7, RGD1309362, RGD1565889, Rida, Rnd2, Rnh1, Rpl10a, Rpl12, Rpl18, Rpl23, Rpl29, Rpl32, Rpl39, Rps20, Rps3a, Rps6,
Rps8, Rpsa, Rrp7a, Scarb1, Scp2, Sec23b, Secisbp2l, Selenoi, Serpina10, Serpina3c, Serpina3m, Serpina3n, Serping1, Sert1, Shfl, Shmt2, Slc10a1, Slc22a1, Slc25a25, Slc25a30, Slco2b1, Slpi, Smad5, Sod1, Sparc,
Spp2, Sqor, Srd5a1, Stac3, Stat3, Stmn1, Stt3b, Sult1a1, SULT1C1, Sult1e1, Sult2a1, Tbca, Tcea3, Tcp1, Tfrc, Tln2, Tm4sf4, Tmcc2, Tmed10, Tmed7, Tmem256, Tmt1a, Tor1a, Trap1, Ttn,
Txnip, Ube2b, Ugp2, Ugt2b15, Uqcrc2, Uqcrh, Use1, Vps25, Wbp1l, Wfdc2, Zeb1, Zfand6, Zfp36, Zfp36l1

Gene set: Aspirin-167 mg/kg in Corn Oil-Rat-Liver-3d
